Organism: Homo sapiens
Source: Harmonizome dataset CMAP Signatures of Differentially Expressed Genes for Small Molecules
Set type: small molecule perturbation
Association: gene-small molecule associations by differential expression of gene following small molecule perturbation
Measurement: gene expression by microarray

Increased expression (99):
- CRISPLD2 (cysteine rich secretory protein LCCL domain containing 2)
- ITPR1 (inositol 1,4,5-trisphosphate receptor type 1)
- ATOSB (atos homolog B)
- LYST (lysosomal trafficking regulator)
- ELOVL4 (ELOVL fatty acid elongase 4)
- MMD (monocyte to macrophage differentiation associated)
- SLC26A2 (solute carrier family 26 member 2)
- ZCCHC24 (zinc finger CCHC-type containing 24)
- SERPINB5 (serpin family B member 5)
- GLS (glutaminase)
- MAP1B (microtubule associated protein 1B)
- GCHFR (GTP cyclohydrolase I feedback regulator)
- ARMCX2 (armadillo repeat containing X-linked 2)
- CSRP2 (cysteine and glycine rich protein 2)
- MLF1 (myeloid leukemia factor 1)
- DHRS2 (dehydrogenase/reductase 2)
- SIRT4 (sirtuin 4)
- ST3GAL5 (ST3 beta-galactoside alpha-2,3-sialyltransferase 5)
- SLC17A7 (solute carrier family 17 member 7)
- RGL1 (ral guanine nucleotide dissociation stimulator like 1)
- DNAJB4 (DnaJ heat shock protein family (Hsp40) member B4)
- DNAJC12 (DnaJ heat shock protein family (Hsp40) member C12)
- MINDY3 (MINDY lysine 48 deubiquitinase 3)
- RALGPS1 (Ral GEF with PH domain and SH3 binding motif 1)
- TENT5C (terminal nucleotidyltransferase 5C)
- FYN (FYN proto-oncogene, Src family tyrosine kinase)
- GEM (GTP binding protein overexpressed in skeletal muscle)
- ULBP2 (UL16 binding protein 2)
- SERPINI1 (serpin family I member 1)
- RND1 (Rho family GTPase 1)
- MCOLN1 (mucolipin TRP cation channel 1)
- GTF2B (general transcription factor IIB)
- LMBR1L (limb development membrane protein 1 like)
- WDR47 (WD repeat domain 47)
- ADM (adrenomedullin)
- ADD3 (adducin 3)
- TXNIP (thioredoxin interacting protein)
- RGS2 (regulator of G protein signaling 2)
- SAT1 (spermidine/spermine N1-acetyltransferase 1)
- RIMS3 (regulating synaptic membrane exocytosis 3)
- FKBP1B (FKBP prolyl isomerase 1B)
- PADI3 (peptidyl arginine deiminase 3)
- WDR19 (WD repeat domain 19)
- AGFG2 (ArfGAP with FG repeats 2)
- PPM1E (protein phosphatase, Mg2+/Mn2+ dependent 1E)
- EFNB3 (ephrin B3)
- MAPRE2 (microtubule associated protein RP/EB family member 2)
- EPOR (erythropoietin receptor)
- GLRX (glutaredoxin)
- CDKN1C (cyclin dependent kinase inhibitor 1C)
- PAIP2B (poly(A) binding protein interacting protein 2B)
- STON1 (stonin 1)
- REEP1 (receptor accessory protein 1)
- HEY1 (hes related family bHLH transcription factor with YRPW motif 1)
- PIK3CD (phosphatidylinositol-4,5-bisphosphate 3-kinase catalytic subunit delta)
- RTN2 (reticulon 2)
- LIMA1 (LIM domain and actin binding 1)
- DNAJC6 (DnaJ heat shock protein family (Hsp40) member C6)
- DLX2 (distal-less homeobox 2)
- FSCN1 (fascin actin-bundling protein 1)
- EFNA3 (ephrin A3)
- KIAA0513 (KIAA0513)
- RUNDC3B (RUN domain containing 3B)
- MARK4 (microtubule affinity regulating kinase 4)
- CXADR (CXADR cell adhesion molecule)
- SYBU (syntabulin)
- CALCOCO1 (calcium binding and coiled-coil domain 1)
- ABHD6 (abhydrolase domain containing 6, acylglycerol lipase)
- CYLD (CYLD lysine 63 deubiquitinase)
- STXBP1 (syntaxin binding protein 1)
- DYRK3 (dual specificity tyrosine phosphorylation regulated kinase 3)
- WIPI1 (WD repeat domain, phosphoinositide interacting 1)
- CLGN (calmegin)
- SLC30A3 (solute carrier family 30 member 3)
- AHNAK2 (AHNAK nucleoprotein 2)
- GRK5 (G protein-coupled receptor kinase 5)
- HBEGF (heparin binding EGF like growth factor)
- SH3GL3 (SH3 domain containing GRB2 like 3, endophilin A3)
- CORO1A (coronin 1A)
- SERPINE2 (serpin family E member 2)
- CYP46A1 (cytochrome P450 family 46 subfamily A member 1)
- OASL (2'-5'-oligoadenylate synthetase like)
- NME5 (NME/NM23 family member 5)
- ZNF204P (zinc finger protein 204, pseudogene)
- PLAC1 (placenta associated 1)
- SERPINB9 (serpin family B member 9)
- TUFT1 (tuftelin 1)
- SELENOP (selenoprotein P)
- ALDOC (aldolase, fructose-bisphosphate C)
- ZNF10 (zinc finger protein 10)
- ACSBG1 (acyl-CoA synthetase bubblegum family member 1)
- ZBTB18 (zinc finger and BTB domain containing 18)
- MAN1C1 (mannosidase alpha class 1C member 1)
- DPYSL4 (dihydropyrimidinase like 4)
- PRPH (peripherin)
- BCL6 (BCL6 transcription repressor)
- CDKN2D (cyclin dependent kinase inhibitor 2D)
- ZDHHC11 (zDHHC palmitoyltransferase 11)
- GARRE1 (granule associated Rac and RHOG effector 1)

Decreased expression (100):
ACKR3, ADNP, AKAP8, AMIGO2, AP5S1, ARHGEF16, ARHGEF5, ASPSCR1, BANP, BATF, BRINP3, BRIX1, CBFA2T3, CCND1, CCNJ, CCNL2, CDC50B, COA7, COIL, CTCF, CTDSP1, CXCL12, DEAF1, DKK1, DTWD1,
EGR3, EVPL, FAM30A, FJX1, FKBP10, FOXA1, GABPB1, GATA3, GMEB2, GPR87, GTF2IRD1, HIRIP3, HIVEP1, HOXC11, INHBB, IRS1, IRX5, ITPKB, KAT6B, KEAP1, LAMA5, LMNB1, LOXL1, LRFN4, MEPCE,
METTL4, MSL1, MYC, MYD88, NACC2, NCSTN, NFIC, NHLRC2, NR2F2, NRIP1, NUAK1, P2RY6, PHLDA3, POGK, PPRC1, PRR15L, PRR7, PTPN9, RASGRP1, RBM23, RRS1, SEMA4C, SETD1B, SLC6A14, SMAGP,
SMG9, SPHK1, SREK1, STC2, TLCD3A, TMEM268, TNS3, TRIB3, TRIM16, TRIM8, TRPS1, TSKU, UBL4A, UBTF, UBXN8, UNKL, URGCP, USE1, XBP1, YAP1, ZHX2, ZIC1, ZNF692, ZNF787, ZNHIT2

Gene set: trichostatin A-7324
